Organism: Homo sapiens
Source: Harmonizome dataset LINCS L1000 CMAP Signatures of Differentially Expressed Genes for Small Molecules
Set type: small molecule perturbation
Association: gene-small molecule associations by differential expression of gene following small molecule perturbation
Measurement: gene expression by L1000 assay

Increased expression (34):
- ATF3 (activating transcription factor 3)
- BTG1 (BTG anti-proliferation factor 1)
- CCN1 (cellular communication network factor 1)
- CCND2 (cyclin D2)
- CCNG2 (cyclin G2)
- CD9 (CD9 molecule)
- CDKN1A (cyclin dependent kinase inhibitor 1A)
- DDB2 (damage specific DNA binding protein 2)
- DDIT4 (DNA damage inducible transcript 4)
- ECM1 (extracellular matrix protein 1)
- FN1 (fibronectin 1)
- FOSL1 (FOS like 1, AP-1 transcription factor subunit)
- GADD45A (growth arrest and DNA damage inducible alpha)
- GAS6 (growth arrest specific 6)
- GPX1 (glutathione peroxidase 1)
- H2AC6 (H2A clustered histone 6)
- HERPUD1 (homocysteine inducible ER protein with ubiquitin like domain 1)
- INPP1 (inositol polyphosphate-1-phosphatase)
- LIMCH1 (LIM and calponin homology domains 1)
- MAN2B1 (mannosidase alpha class 2B member 1)
- MIR22HG (MIR22 host gene)
- PEG10 (paternally expressed 10)
- PERP (p53 apoptosis effector related to PMP22)
- PHLDA1 (pleckstrin homology like domain family A member 1)
- RAP1GAP (RAP1 GTPase activating protein)
- RFX5 (regulatory factor X5)
- RND3 (Rho family GTPase 3)
- S100A14 (S100 calcium binding protein A14)
- SAT1 (spermidine/spermine N1-acetyltransferase 1)
- SCPEP1 (serine carboxypeptidase 1)
- TM4SF1 (transmembrane 4 L six family member 1)
- TRIM22 (tripartite motif containing 22)
- VCAN (versican)
- VIM (vimentin)

Decreased expression (41):
- FABP5 (fatty acid binding protein 5)
- GINS2 (GINS complex subunit 2)
- MCM5 (minichromosome maintenance complex component 5)
- MCM3 (minichromosome maintenance complex component 3)
- PRIM1 (DNA primase subunit 1)
- SCGB1A1 (secretoglobin family 1A member 1)
- ZEB2 (zinc finger E-box binding homeobox 2)
- MYBL1 (MYB proto-oncogene like 1)
- RBP1 (retinol binding protein 1)
- POLE2 (DNA polymerase epsilon 2, accessory subunit)
- ATAD2 (ATPase family AAA domain containing 2)
- CCNA2 (cyclin A2)
- IFITM1 (interferon induced transmembrane protein 1)
- CHEK2 (checkpoint kinase 2)
- MCM6 (minichromosome maintenance complex component 6)
- GMNN (geminin DNA replication inhibitor)
- TMPO (thymopoietin)
- DTL (denticleless E3 ubiquitin protein ligase adapter)
- GINS1 (GINS complex subunit 1)
- RFC3 (replication factor C subunit 3)
- ALOX5 (arachidonate 5-lipoxygenase)
- GATM (glycine amidinotransferase)
- CDK1 (cyclin dependent kinase 1)
- DSCC1 (DNA replication and sister chromatid cohesion 1)
- MCM4 (minichromosome maintenance complex component 4)
- PSIP1 (PC4 and SRSF1 interacting protein 1)
- SLC39A8 (solute carrier family 39 member 8)
- CDC25A (cell division cycle 25A)
- CA2 (carbonic anhydrase 2)
- CDCA4 (cell division cycle associated 4)
- OLR1 (oxidized low density lipoprotein receptor 1)
- CFH (complement factor H)
- LMNB1 (lamin B1)
- MSH2 (mutS homolog 2)
- ITM2A (integral membrane protein 2A)
- CDC6 (cell division cycle 6)
- MYBL2 (MYB proto-oncogene like 2)
- CCNE2 (cyclin E2)
- SERPINA1 (serpin family A member 1)
- EMP2 (epithelial membrane protein 2)
- MSH6 (mutS homolog 6)

Gene list: BRD-K03063480_PF-477736_MCF7_24_h_3.33_um
